CPC006 PC3 24H-bms 299897-10.0
Homo sapiens, Enrichr library LINCS L1000 Chem Pert

Set type: genes differentially expressed after treatment with a drug or compound
Resource: https://clue.io/

Up-regulated or higher (37):
- AFF1 (ALF transcription elongation factor 1)
- AGPAT5 (1-acylglycerol-3-phosphate O-acyltransferase 5)
- BCKDK (branched chain keto acid dehydrogenase kinase)
- BCL10 (BCL10 immune signaling adaptor)
- BEX4 (brain expressed X-linked 4)
- BMP3 (bone morphogenetic protein 3)
- CCNC (cyclin C)
- CD55 (CD55 molecule (Cromer blood group))
- CHAC1 (ChaC glutathione specific gamma-glutamylcyclotransferase 1)
- CHML (CHM like Rab escort protein)
- COTL1 (coactosin like F-actin binding protein 1)
- CYP2W1 (cytochrome P450 family 2 subfamily W member 1)
- HUNK (hormonally up-regulated Neu-associated kinase)
- HUS1 (HUS1 checkpoint clamp component)
- IDUA (alpha-L-iduronidase)
- IGF1R (insulin like growth factor 1 receptor)
- IL17RC (interleukin 17 receptor C)
- INF2 (inverted formin 2)
- ING1 (inhibitor of growth family member 1)
- INTS9 (integrator complex subunit 9)
- MARS1 (methionyl-tRNA synthetase 1)
- NCR1 (natural cytotoxicity triggering receptor 1)
- NRF1 (nuclear respiratory factor 1)
- PGAM1 (phosphoglycerate mutase 1)
- POLR1HASP (POLR1H antisense, pseudogene)
- POLR2I (RNA polymerase II subunit I)
- PPP1R14B (protein phosphatase 1 regulatory inhibitor subunit 14B)
- RPS6KB1 (ribosomal protein S6 kinase B1)
- YME1L1 (YME1 like 1 ATPase)
- ZNF839 (zinc finger protein 839)
- ZNF84 (zinc finger protein 84)
- ZNF93 (zinc finger protein 93)
- ZNHIT1 (zinc finger HIT-type containing 1)
- ZNRF4 (zinc and ring finger 4)
- ZP2 (zona pellucida glycoprotein 2)
- ZPBP (zona pellucida binding protein)
- ZRSR2 (zinc finger CCCH-type, RNA binding motif and serine/arginine rich 2)

Down-regulated or lower (8):
ACTG1, AGO1, ARHGAP28, ARL6IP4, C2, CIZ1, CLTA, GREM2
